Organism: Homo sapiens
Source: Harmonizome dataset LINCS L1000 CMAP Chemical Perturbation Consensus Signatures
Set type: small molecule perturbation
Association: gene-small molecule associations by differential expression of gene following small molecule perturbation
Measurement: gene expression by L1000 assay

Increased expression (235):
AGL, ATP5ME, ZNF395, C10orf95, CTBP1, TNIP2, TSC22D2, GALNT6, LDB2, MAPK13, PGF, SOWAHC, EFNB2, RAB35, UBTD1, CEP43, DYSF, GPR50, ATF7, ZNF423, PRDM14, PPP1R15A, ART4, PRDM1, GRPEL1,
SH3PXD2A, PSMD5, PIGG, CCDC85C, ZBTB7A, P2RX1, LILRA2, NAA16, METTL2B, SPRY2, TBXA2R, DBH, ADGRL2, SYNGR1, RGS5, HEYL, PRDX2, RBM19, CCND2, GNL3L, VWA8, KCNJ15, KLF7, NELFA, CACTIN,
ATP1A3, GPC4, DRD4, NAALADL1, IFITM1, EBF2, FXN, UGT2A3, LAS1L, MAP7D3, PRKD2, ZMYM2, ADGRE3, HLA-G, PIH1D1, CHST7, GCK, NKX2-8, IFIT1, STXBP2, PGBD5, AVPR1B, DNAJA4, CYTH4, RNF128,
BBLN, PTPRD, PSTPIP1, MFAP2, RNF4, MKNK2, PEX14, LSM7, LETM1, VPREB1, VPS53, SLC75A1, CAVIN3, HGF, SPARC, MATN3, MTUS2, GBA3, OAS2, PDE4C, SPRY1, SLC18A1, TTPAL, ABCB1, IL17RA,
COX6A1, CYP2J2, SLC12A6, QPCTL, FZD4, STIP1, GRK5, SLC2A9, OR1A2, CDH6, PPEF1, URB2, PELI2, SLC6A13, MYH15, DNMT3B, KRT6A, BICD2, SIGLEC5, NCLN, CALY, CDK6, WDR1, RPRD2, SPATS2L,
GFI1B, SH2D3C, FAM193A, ZNF385D, TNFRSF10C, SLC6A3, SLC2A1, FCN1, MPHOSPH8, SPRY4, APBA3, MT4, FRMPD1, ADGRA2, BAZ2A, LAMA3, CAVIN1, TNFAIP6, OR2H2, ITPKC, PPP2R2A, PTGER4, U2AF2, OXT, MAEA,
CAPN9, WDR18, NOP14, SLC17A9, ETV3, DCAKD, ZNF706, TLL2, UNC5B, PRUNE2, SHB, MED13, ZBTB7C, RRAD, UPK2, RNF44, GAREM1, MZB1, TAC3, LPO, IVL, POU5F1B, GPR135, SLC17A4, FN3K,
F2R, PCGF3, PADI4, NR1H2, PHAF1, KCNJ14, RBPMS, DDX49, OLFML2A, PDGFRB, ADAMTSL3, KLF2, PIP5K1B, ROBO4, GOLPH3L, PNMA2, LRRC32, IFIT3, ZZEF1, DCAF16, PLIN3, CORO2B, FAM168A, SPIN1, ABLIM1,
MEX3C, LGI1, FKBP11, FXYD1, PRG2, TBCE, TINAGL1, ANKRD28, MTNR1B, DNAJB5, ACKR2, ITGA7, TCTN1, NSD2, FBXW2, CDK18, FGFBP1, JAM3, FAM174C, MYO1D, ERP44, UTP20, SLC16A2, MARCKS, TARS2,
GNRH2, HACL2, NDUFS7, WDR43, LILRA3, KCNQ3, GPR22, PLD3, RPL35, KBTBD11

Decreased expression (225):
SNX13, ARNT2, IKBKB, FAT1, GGA2, PTPRF, NAA11, COASY, NCOA4, ROPN1B, MARCO, CEMIP, SEC24B, SAV1, NFATC2IP, LCMT1, ATP6V0E1, DNAL4, PLA1A, ZBED5, MIOS, GPNMB, GABRP, ING2, C1QB,
PEX11A, SNX2, ALG6, NAPG, F12, RNASE1, GK3, MRTFB, CENPM, ZDHHC4, MET, IL1R1, DNMT1, DECR1, RAE1, COPS4, POLR2B, ARHGAP45, LARP7, OR7A17, C1QA, ARFIP1, CALCOCO2, MS4A6A, SMARCA5,
ATP6V1A, SLC6A16, UGT8, GPD2, TOP2B, ZSCAN31, CSN1S1, CLK2, CENPU, ABCA3, E2F6, SYT17, LUC7L, BIRC3, METTL18, GRIK2, MGST2, SDR39U1, ADAT1, RANBP17, IRAK4, LAMA1, USP1, ALOX5, HGD,
ADAMDEC1, UFSP2, CLASP2, MLANA, TSPAN3, VPS54, COL4A3, PSMA4, STMN1, SNHG32, HBB, LHFPL2, EGF, DRG1, STX4, GAGE1, PPCS, PAQR4, GDI2, TBL2, CAT, TRIM2, MFSD1, HLA-DMB, RGS13,
CD1A, ZNF248, TRIM27, DCT, CD163, SIM2, SRF, EIF2AK2, NUDT6, CYP2E1, PPWD1, CIAO3, GCNT3, GCNT2, DPF1, APH1B, LMO7, PPA2, FAM66D, CD209, PSMB1, HGSNAT, PHEX, POGLUT1, GLO1,
TMEM248, HPS5, MARCHF1, MRM2, MUC1, GTF2E1, TTC19, KYNU, MUS81, ATXN10, PEX13, LYZ, NASP, GAPDHS, SLC35A1, SFMBT1, TAX1BP1, NXF2, CRB1, PRKD3, TSPO, TCIRG1, RNASEL, CPVL, STARD7,
FCGBP, ETF1, SLC45A2, SLC25A20, SETMAR, SLC30A5, NDUFAF3, NOTCH2, TPP1, TOR3A, FRK, EN1, SPP1, H1-2, DHX29, ZC2HC1C, RARS1, NALF2, CAMSAP2, PLA2G7, IFT70A, PSMC6, NUPR1, TSN, OR7E24,
CD44, SAP30, COL4A4, CLDN4, GPR137B, SRCAP, TINF2, ADPGK, ZNF654, SLC16A10, AIMP2, POLR3K, TM4SF4, RWDD2A, PRRX1, TERF2, VAMP8, CREB3L2, HMGN1, LMF1, MTCL2, PLAAT1, EFNB3, PAPSS1, IGSF9B,
CR2, CGREF1, PLPPR1, HLA-DRB6, VSIG4, GPR17, UBE2W, TMCO1, NARF, TOX3, TRIP11, MAP3K5, ZBTB6, COMMD3, RBM4, MS4A4A, CLEC10A, ZNF273, WTAP, KRTAP2-4, PDCD6, IGFBP5, TYROBP, CCR6, HLA-DMA

Gene set: BRD-K46291400
